BRD-K73608149
Homo sapiens, Harmonizome dataset LINCS L1000 CMAP Chemical Perturbation Consensus Signatures

Set type: small molecule perturbation
Association: gene-small molecule associations by differential expression of gene following small molecule perturbation
Measurement: gene expression by L1000 assay

Increased expression (200):
ORAI3, FN3KRP, PLA2R1, CPQ, OPA1, TRIM44, GATAD1, NAV2, CSN2, PIR, RASSF9, THAP12, MRAP, PIK3C3, AUTS2, PLCB4, MCTP1, BTN3A3, GIMAP4, CD63, S100PBP, EN2, NTS, FAM50B, RPAP3,
GNAT3, ANXA7, STAT5A, HFE, EEF1A1, SMUG1, VPS35L, CFH, PPP1R9A, ACSF2, RACGAP1, CCDC25, MSRA, HCP5, NUP43, EVC, MLPH, WFDC2, DNMT1, STX4, TTC28, PSD3, MRPL48, MEAF6, CSN3,
SF3A3, DPYD, TOPBP1, ERMAP, M6PR, ARHGEF12, MRE11, KRABD4, VPS13C, LINC00667, CLTA, CISD1, ECT2, ATG14, WDR59, LBH, TBC1D9, PSMG2, CLIC2, ADARB1, MUC1, GIMAP5, PTP4A2, CST7, DGLUCY,
ZMYM4, PEF1, ULK2, PLP2, LRP5L, PPP4R1, CREBL2, HOXA5, FANCG, GIMAP6, GSTT2, PTGDR, DNALI1, HARS2, PAAF1, GNG11, CXCL13, WIPF1, ITM2B, WWP2, CYP2F1, BTN2A2, NFS1, PPP1R8, DYM,
FAM114A1, TNMD, CRTAC1, AGO1, ZNHIT6, SVEP1, DDB2, TXNRD3, BAZ2B, OGFRL1, SETBP1, GSAP, UROD, CSF2RB, LALBA, PSMB1, KCNJ2, ACSM3, MARK1, UBE2Z, STS, LPAR1, LIMS1, SPP2, CSN1S1,
TBC1D5, PHYH, PPIE, EHD3, TMEM258, ARHGAP22, PPFIA4, MAGI2, LY75, LDOC1, RBPJ, SUOX, NID2, SEMA5A, GTF2I, CYP2B6, PYHIN1, LAPTM4B, MARCHF1, C1RL, ABCB7, RAC1, MANEA, BTN3A1, DDHD2,
PLPP2, VDAC3, SCGB1A1, ACO1, PLAAT4, CXCR6, LMF1, GNG13, SIX2, GFOD3P, GOLGA1, PCCA, HGSNAT, RAB6A, NAE1, RAB5B, CD163, GOLGA8A, TMEM109, ZC3H11A, HLA-DQB2, NUP42, GPR171, NRN1, USP14,
POMZP3, RNF170, TCEAL1, ZBTB16, SRPK1, ZSCAN18, DIAPH3, CRTAP, BTN3A2, KANK2, TRIM32, MBTPS2, CSAD, HMGN3, F3, ESR1, NEK1, MET, MYLIP, NIPSNAP2, PYROXD1, ARHGEF5, FMO4, SOCS6, PPM1H

Decreased expression (286):
BAK1, CBX4, NR1I2, NMRK2, PDGFB, GDPD2, PCDH8, PPP6R1, GNAI2, R3HDM4, DUSP2, WDR62, ARHGEF18, PCBP3, PPY, FUT7, CA3, TOM1L2, LSR, DGAT1, LGALS4, SST, IL22RA1, TNFSF9, EPS8L3,
ISOC2, CD99, PKMYT1, CEBPA, SMG5, ATP5F1D, ANXA5, OPRL1, PRR34, GRK2, CD5, CYP46A1, ADISSP, RNF126, MAB21L2, PRMT2IP, FLNA, MYD88, GHSR, NOP56, DNTT, UBE2M, JPT1, TRAF4, EFNB1,
PWWP3A, DUX4L8, PRDX6, TERT, CAMK2A, ITPKA, FHL1, VIL1, LILRA3, SNAI1, ACOT7, MYBL2, SIGLEC5, MAP2, TRIM25, GET1, EPPK1, PCDHB3, TMEM160, COL4A2, TRIM15, CLCN1, CHGB, S100A4, SSUH2,
CCK, ZFTRAF1, MGAT1, P2RX3, PLK3, UBE2S, ARHGEF1, ST6GALNAC4, SRY, MBOAT7, GUCY2C, PIN1P1, DOC2A, GCM1, POLR2J, AAMP, SH3BP2, LY6H, SMPD3, ADCY2, TNNC1, IGF2-AS, TTYH1, FER, ARID3B,
NAP1L3, PTCRA, RASGRP2, PHF7, EVL, NAALAD2, ADAMTS13, PRDM11, CLDN6, PCDH1, TEX14, EPHB6, PYY, CDHR5, GFUS, MISP, BOP1, PILRA, CHRNA5, AEN, ARMC6, ZC3H3, BZW2, MYT1L, PNMA3,
MYH7, BSG, DOK3, TACR3, GRB2, DNAJA4, TNNI1, ALOXE3, NFKBIB, CBX6, SIX6, PSKH1, EPHB4, TPH1, PNLIP, LSM14B, BTNL3, MBD3, SOX3, LCP1, ATP6V0B, TFF2, TULP1, AURKAIP1, PRSS3,
EPN1, DOK4, GSDMD, ACVR2A, MAML3, ATF4, PRDM12, CAV3, ATP1A3, ABCD1, CATSPERZ, SLC29A3, MKI67, SH3GL3, CIC, GAP43, MEP1A, MSI1, MYO15B, PYY2, HOXD10, PDE6A, SLC3A2, LLGL2, CRYBG2,
ACAA1, KCNAB2, TBKBP1, CTRB2, PRMT1, TAC3, VAPB, DLX2, MYO1A, NSMF, SDK2, CNOT3, SRSF6, TCAP, IMPG2, SH2D1A, SLC8B1, CLCN2, CCDC70, APH1A, ASIC4, KCNK5, RFX2, CDK5R2, ELK1,
DAPK3, CACTIN, BCL2L11, MAP2K2, GCG, INS, GRM2, ERC2, BLTP2, MYL7, MMP28, PSD, DHX34, DDX51, OGFR, TGM5, DDN, H2AC6, BICRA, B3GNT3, S100G, GMPPA, HRH2, NOS3, CLTB,
CORT, SIT1, PKD2L1, RHO, MASP1, GUCA2A, POU2F2, VIPR2, CDX1, PLEC, NCAPH2, SERPINI2, RBFOX1, ZNRF4, IHH, PCDHB12, TMSB10, AIRE, UGT2A3, REM1, NBEAL2, MARCHF3, KRT3, ZBTB7B, VRTN,
WNT10B, RAD9A, AP2S1, ACOT8, BRINP3, XRCC3, TOP6BL, PITX3, NHLH1, ATP13A2, DRD5, GRK1, CALY, GATA4, SLC25A22, KRT83, SLC7A5, CENPO, MYL3, SLC26A1, GNB3, CDT1, COPE, CELA2A, SLC38A1,
GRIK5, GIT1, BOK, PRRG3, HMX1, GIPR, CAPN5, KPTN, BARX2, SLC13A4, LILRB3
